Organism: Homo sapiens
Source: Enrichr library LINCS L1000 Chem Pert
Set type: genes differentially expressed after treatment with a drug or compound
Resource: https://clue.io/

Up-regulated or higher (36):
KNOP1, CEP85, ABHD2, ADCK2, ASGR2, BCL7A, SLC3A2, ATP2C2, PLXNA1, HLA-DRA, DNPH1, RRP8, RPL18, AGK, OAS1, IKBKB, GLP2R, CD33, GALK2, ARMCX6, ARHGDIA, GINS1, DPY19L2P2, SSTR3, TJP1,
KYAT3, KAZALD1, PTPRA, PRLH, FOLH1, ANK2, SLC22A1, DOK4, SGF29, CDC14B, SIKE1

Down-regulated or lower (34):
IQGAP1 C2orf72 EI24 ATXN10 POU3F2 UBR7 AHNAK BAIAP2 TGFB1 DTNA PATJ MPP3 AKIRIN2-AS1 ODR4 COCH KIF17 CACTIN GM2A P4HA2 LHFPL6 OTOF INTS3 PLCE1 RBMS1 DBI
BBS4 HAVCR1 USP7 BEX4 AKR1A1 RNMT CDHR1 ITGA5 MBNL1

Set: CPC009 VCAP 24H-BRD-K53461563-10.0
